# venetoclax_LS 180

Organism: Homo sapiens
Source: Harmonizome dataset Tahoe Therapeutics Tahoe 100M Perturbation Atlas
Set type: drug perturbation
Association: gene-drug perturbation associations by differential expression of gene following drug perturbation
Measurement: gene expression by RNA-seq

venetoclax perturbation in LS 180 cell line (Tahoe Therapeutics)

Increased expression (100):
- SLC12A2 (solute carrier family 12 member 2)
- LMO7 (LIM domain 7)
- HSP90B1 (heat shock protein 90 beta family member 1)
- NEBL (nebulette)
- AFF1 (ALF transcription elongation factor 1)
- IFIT2 (interferon induced protein with tetratricopeptide repeats 2)
- GAREM1 (GRB2 associated regulator of MAPK1 subtype 1)
- PARD3B (par-3 family cell polarity regulator beta)
- CEMIP2 (cell migration inducing hyaluronidase 2)
- HSPA8 (heat shock protein family A (Hsp70) member 8)
- EXT1 (exostosin glycosyltransferase 1)
- TGFBR3 (transforming growth factor beta receptor 3)
- LGR4 (leucine rich repeat containing G protein-coupled receptor 4)
- ZC3HAV1 (zinc finger CCCH-type containing, antiviral 1)
- CRIM1 (cysteine rich transmembrane BMP regulator 1)
- HIVEP2 (HIVEP zinc finger 2)
- MBNL1 (muscleblind like splicing regulator 1)
- PDZD8 (PDZ domain containing 8)
- POF1B (POF1B actin binding protein)
- ATXN1 (ataxin 1)
- AKAP13 (A-kinase anchoring protein 13)
- RIGI (RNA sensor RIG-I)
- EREG (epiregulin)
- PPP1R15A (protein phosphatase 1 regulatory subunit 15A)
- RAPGEF2 (Rap guanine nucleotide exchange factor 2)
- PPP3CA (protein phosphatase 3 catalytic subunit alpha)
- TIPARP (TCDD inducible poly(ADP-ribose) polymerase)
- EPS8 (EGFR pathway substrate 8, signaling adaptor)
- ATP2B1 (ATPase plasma membrane Ca2+ transporting 1)
- TMTC2 (transmembrane O-mannosyltransferase targeting cadherins 2)
- DSPP (dentin sialophosphoprotein)
- SLC2A13 (solute carrier family 2 member 13)
- USP9X (ubiquitin specific peptidase 9 X-linked)
- KLF5 (KLF transcription factor 5)
- ARHGAP42 (Rho GTPase activating protein 42)
- MUC13 (mucin 13, cell surface associated)
- ECT2 (epithelial cell transforming 2)
- ARHGEF12 (Rho guanine nucleotide exchange factor 12)
- MARCHF3 (membrane associated ring-CH-type finger 3)
- MAGI3 (membrane associated guanylate kinase, WW and PDZ domain containing 3)
- NEDD4L (NEDD4 like E3 ubiquitin protein ligase)
- UNC13B (unc-13 homolog B)
- PHF3 (PHD finger protein 3)
- TGFBR2 (transforming growth factor beta receptor 2)
- MYO5B (myosin VB)
- USP6NL (USP6 N-terminal like)
- AUH (AU RNA binding methylglutaconyl-CoA hydratase)
- GDA (guanine deaminase)
- SYNE2 (spectrin repeat containing nuclear envelope protein 2)
- MED13 (mediator complex subunit 13)
- ERBIN (erbb2 interacting protein)
- ZSWIM6 (zinc finger SWIM-type containing 6)
- FHIP1A (FHF complex subunit HOOK interacting protein 1A)
- ZFC3H1 (zinc finger C3H1-type containing)
- INTS6 (integrator complex subunit 6)
- PDIA4 (protein disulfide isomerase family A member 4)
- EEF1A1 (eukaryotic translation elongation factor 1 alpha 1)
- BNIP3L (BCL2 interacting protein 3 like)
- ADGRV1 (adhesion G protein-coupled receptor V1)
- SHROOM3 (shroom family member 3)
- FOXP1 (forkhead box P1)
- SPTBN1 (spectrin beta, non-erythrocytic 1)
- NEK7 (NIMA related kinase 7)
- SMCHD1 (structural maintenance of chromosomes flexible hinge domain containing 1)
- SGMS2 (sphingomyelin synthase 2)
- ZC3H11A (zinc finger CCCH-type containing 11A)
- USP53 (ubiquitin specific peptidase 53)
- AEBP2 (AE binding protein 2)
- PELI1 (pellino E3 ubiquitin protein ligase 1)
- SPTAN1 (spectrin alpha, non-erythrocytic 1)
- SEL1L (SEL1L adaptor subunit of SYVN1 ubiquitin ligase)
- ADARB1 (adenosine deaminase RNA specific B1)
- ANKRD36 (ankyrin repeat domain 36)
- CRY1 (cryptochrome circadian regulator 1)
- PMAIP1 (phorbol-12-myristate-13-acetate-induced protein 1)
- CXCL8 (C-X-C motif chemokine ligand 8)
- JAK2 (Janus kinase 2)
- PRELID2 (PRELI domain containing 2)
- BRD10 (bromodomain containing 10)
- ERRFI1 (ERBB receptor feedback inhibitor 1)
- DDX60 (DExD/H-box helicase 60)
- FBXL17 (F-box and leucine rich repeat protein 17)
- SPRED1 (sprouty related EVH1 domain containing 1)
- HERC5 (HECT and RLD domain containing E3 ubiquitin protein ligase 5)
- PLCB1 (phospholipase C beta 1)
- DYRK1A (dual specificity tyrosine phosphorylation regulated kinase 1A)
- CDH17 (cadherin 17)
- KIAA1328 (KIAA1328)
- TNFAIP3 (TNF alpha induced protein 3)
- GOLGB1 (golgin B1)
- FNDC3B (fibronectin type III domain containing 3B)
- ARHGAP21 (Rho GTPase activating protein 21)
- JMY (junction mediating and regulatory protein, p53 cofactor)
- STT3B (STT3 oligosaccharyltransferase complex catalytic subunit B)
- TOP2B (DNA topoisomerase II beta)
- EPB41L2 (erythrocyte membrane protein band 4.1 like 2)
- FOXP2 (forkhead box P2)
- ARAP2 (ArfGAP with RhoGAP domain, ankyrin repeat and PH domain 2)
- FAM107B (family with sequence similarity 107 member B)
- ASPH (aspartate beta-hydroxylase)

Decreased expression (100):
- PTMA (prothymosin alpha)
- GAPDH (glyceraldehyde-3-phosphate dehydrogenase)
- TMSB10 (thymosin beta 10)
- RPS6 (ribosomal protein S6)
- TPT1 (tumor protein, translationally-controlled 1)
- RPL35A (ribosomal protein L35a)
- RPS8 (ribosomal protein S8)
- MUC6 (mucin 6, oligomeric mucus/gel-forming (gene/pseudogene))
- RPS12 (ribosomal protein S12)
- NPSR1 (neuropeptide S receptor 1)
- RPL37A (ribosomal protein L37a)
- RPS19 (ribosomal protein S19)
- ATP1B1 (ATPase Na+/K+ transporting subunit beta 1)
- FTL (ferritin light chain)
- RPL23 (ribosomal protein L23)
- RPLP2 (ribosomal protein lateral stalk subunit P2)
- PABPC1 (poly(A) binding protein cytoplasmic 1)
- RPLP1 (ribosomal protein lateral stalk subunit P1)
- RPL34 (ribosomal protein L34)
- RPL9 (ribosomal protein L9)
- ACTG1 (actin gamma 1)
- ANXA2 (annexin A2)
- MUC5AC (mucin 5AC, oligomeric mucus/gel-forming)
- RPS3 (ribosomal protein S3)
- RPL26 (ribosomal protein L26)
- RPL31 (ribosomal protein L31)
- FLNB (filamin B)
- NDRG1 (N-myc downstream regulated 1)
- RPL36 (ribosomal protein L36)
- RPL12 (ribosomal protein L12)
- S100A6 (S100 calcium binding protein A6)
- RPL11 (ribosomal protein L11)
- RPS27A (ribosomal protein S27a)
- RPS25 (ribosomal protein S25)
- RPS13 (ribosomal protein S13)
- NALF1 (NALCN channel auxiliary factor 1)
- RPS24 (ribosomal protein S24)
- RPL5 (ribosomal protein L5)
- PKM (pyruvate kinase M1/2)
- RPS29 (ribosomal protein S29)
- ONECUT3 (one cut homeobox 3)
- S100A9 (S100 calcium binding protein A9)
- RPS21 (ribosomal protein S21)
- RPL19 (ribosomal protein L19)
- RPS23 (ribosomal protein S23)
- HMGA1 (high mobility group AT-hook 1)
- ACTN4 (actinin alpha 4)
- EEF2 (eukaryotic translation elongation factor 2)
- B2M (beta-2-microglobulin)
- RPS27 (ribosomal protein S27)
- RPL13A (ribosomal protein L13a)
- RPL7A (ribosomal protein L7a)
- KRT18 (keratin 18)
- RPLP0 (ribosomal protein lateral stalk subunit P0)
- TPM4 (tropomyosin 4)
- RPS17 (ribosomal protein S17)
- PGK1 (phosphoglycerate kinase 1)
- TNS4 (tensin 4)
- ITGA6 (integrin subunit alpha 6)
- RPL37 (ribosomal protein L37)
- HSPD1 (heat shock protein family D (Hsp60) member 1)
- SCD (stearoyl-CoA desaturase)
- RPL17-C18orf32 (RPL17-C18orf32 readthrough)
- RPS14 (ribosomal protein S14)
- RPL8 (ribosomal protein L8)
- UQCRB (ubiquinol-cytochrome c reductase binding protein)
- RPS16 (ribosomal protein S16)
- RPL28 (ribosomal protein L28)
- EIF1 (eukaryotic translation initiation factor 1)
- LOC112694756 (uncharaterized LOC112694756)
- S100P (S100 calcium binding protein P)
- POTEF (POTE ankyrin domain family member F)
- GREB1L (GREB1 like retinoic acid receptor coactivator)
- GOLGA4 (golgin A4)
- FRMD5 (FERM domain containing 5)
- RACK1 (receptor for activated C kinase 1)
- SOX4 (SRY-box transcription factor 4)
- RPL27A (ribosomal protein L27a)
- RPL36A (ribosomal protein L36a)
- LRRFIP1 (LRR binding FLII interacting protein 1)
- RPS11 (ribosomal protein S11)
- TFF3 (trefoil factor 3)
- EIF5B (eukaryotic translation initiation factor 5B)
- KRT19 (keratin 19)
- ISG15 (ISG15 ubiquitin like modifier)
- ENO1 (enolase 1)
- CALB1 (calbindin 1)
- MT2A (metallothionein 2A)
- ITGB4 (integrin subunit beta 4)
- PHLDA1 (pleckstrin homology like domain family A member 1)
- KRT8 (keratin 8)
- HSPA5 (heat shock protein family A (Hsp70) member 5)
- RPS20 (ribosomal protein S20)
- AHNAK (AHNAK nucleoprotein)
- SERPINB1 (serpin family B member 1)
- RPL35 (ribosomal protein L35)
- RPL18 (ribosomal protein L18)
- RPS10 (ribosomal protein S10)
- VCL (vinculin)
- P4HA1 (prolyl 4-hydroxylase subunit alpha 1)
